# BA-75-VA57_0.1uM

Organism: Homo sapiens
Source: Harmonizome dataset NIBR DRUG-seq U2OS MoA Box Gene Expression Profiles
Set type: drug perturbation
Association: gene-drug perturbation associations by differential expression of gene following drug perturbation
Measurement: gene expression by RNA-seq

Dose=0.1uM, 7-[[5-chloro-2-(2,4-dimethoxyanilino)pyrimidin-4-yl]amino]-2-methyl-4-[4-(4-methylpiperazin-1-yl)piperidin-1-yl]-3H-isoindol-1-one, FAK inhibitor targeting PTK2 (Novartis, 67037549)

Increased expression (13):
KRT81 RPS10-NUDT3 ARF6 TMEM219 PPP1CA CCNI RNF181 RPL18 APRT PSMD12 TMEM256 CDCA4 PARVA

Decreased expression (3):
- HNRNPDL (heterogeneous nuclear ribonucleoprotein D like)
- DHRS2 (dehydrogenase/reductase 2)
- KIF23 (kinesin family member 23)

Link: https://pubchem.ncbi.nlm.nih.gov/compound/67037549
